# Indacaterol (maleate)_hTERT-HPNE

Organism: Homo sapiens
Source: Harmonizome dataset Tahoe Therapeutics Tahoe 100M Perturbation Atlas
Set type: drug perturbation
Association: gene-drug perturbation associations by differential expression of gene following drug perturbation
Measurement: gene expression by RNA-seq

Indacaterol (maleate) perturbation in hTERT-HPNE cell line (Tahoe Therapeutics)

Increased expression (100):
INHBA, STC1, B2M, AKAP12, MMAB, ELL2, JARID2, PITPNC1, LIMS1, TPT1, HLA-B, TIMP1, MT2A, CXCL8, TOP1, NAMPT, LTBP1, RPS6, FMNL2, STAT3, RPL37A, SOD2, TMSB10, PLOD2, CLIP2,
ETS1, PTBP3, RASA2, FNDC3A, HIF1A, ITGB1, ATP1B3, AMPD3, RICTOR, CHD1, MYO10, HIPK2, PTMA, OGA, RPL35A, KCNE4, SPAG9, PLAUR, VMP1, PCBP3, PRRC2C, PALM2AKAP2, AKAP13, FNDC3B, SNX9,
CUL3, XPO1, HIVEP2, CD44, TMEM51, RABGEF1, UBE2D3, CDK19, GOLGA4, NBAS, TRA2A, ZNF451, USP34, SLC2A3, EMP1, ARPC2, ELF2, RNF145, WTAP, ANKRD12, PTK2, GPATCH2L, WAC, FOXO3, RPS12,
ATP2B1, TEX10, RAP1B, G0S2, DSCAM, CNOT2, NAV2, RLF, WDPCP, PDXDC1, MAP2K1, GNB1, COPA, SUCO, COG6, NFAT5, SYNCRIP, NPM1, ANKRD17, RBPJ, KDM2A, CSNK1A1, CDC27, DENND4C, RAB7A

Decreased expression (100):
- HSPA5 (heat shock protein family A (Hsp70) member 5)
- FN1 (fibronectin 1)
- COL6A3 (collagen type VI alpha 3 chain)
- HSP90B1 (heat shock protein 90 beta family member 1)
- UACA (uveal autoantigen with coiled-coil domains and ankyrin repeats)
- GAPDH (glyceraldehyde-3-phosphate dehydrogenase)
- ADAMTS6 (ADAM metallopeptidase with thrombospondin type 1 motif 6)
- PRKG1 (protein kinase cGMP-dependent 1)
- HMGA2 (high mobility group AT-hook 2)
- FBN1 (fibrillin 1)
- DST (dystonin)
- COL1A1 (collagen type I alpha 1 chain)
- AHNAK (AHNAK nucleoprotein)
- MAP1B (microtubule associated protein 1B)
- NDRG1 (N-myc downstream regulated 1)
- P4HB (prolyl 4-hydroxylase subunit beta)
- PHLDA1 (pleckstrin homology like domain family A member 1)
- AFF3 (ALF transcription elongation factor 3)
- COL4A2 (collagen type IV alpha 2 chain)
- LOX (lysyl oxidase)
- SEMA5A (semaphorin 5A)
- RNF213 (ring finger protein 213)
- CANX (calnexin)
- ROBO2 (roundabout guidance receptor 2)
- KCNMA1 (potassium calcium-activated channel subfamily M alpha 1)
- CALR (calreticulin)
- LOC112694756 (uncharaterized LOC112694756)
- PDE4D (phosphodiesterase 4D)
- CCND1 (cyclin D1)
- SASH1 (SAM and SH3 domain containing 1)
- RBMS3 (RNA binding motif single stranded interacting protein 3)
- ANXA2 (annexin A2)
- ASAP1 (ArfGAP with SH3 domain, ankyrin repeat and PH domain 1)
- EXT1 (exostosin glycosyltransferase 1)
- DPYD (dihydropyrimidine dehydrogenase)
- GRIK5 (glutamate ionotropic receptor kainate type subunit 5)
- HHIP (hedgehog interacting protein)
- NALF1 (NALCN channel auxiliary factor 1)
- TRIO (trio Rho guanine nucleotide exchange factor)
- LMAN1 (lectin, mannose binding 1)
- COL5A1 (collagen type V alpha 1 chain)
- CAV1 (caveolin 1)
- TPM1 (tropomyosin 1)
- STXBP5 (syntaxin binding protein 5)
- LDHA (lactate dehydrogenase A)
- BBS9 (Bardet-Biedl syndrome 9)
- MICAL2 (microtubule associated monooxygenase, calponin and LIM domain containing 2)
- MAML3 (mastermind like transcriptional coactivator 3)
- CALD1 (caldesmon 1)
- STARD13 (StAR related lipid transfer domain containing 13)
- LIMCH1 (LIM and calponin homology domains 1)
- VIM (vimentin)
- VEGFC (vascular endothelial growth factor C)
- DLC1 (DLC1 Rho GTPase activating protein)
- SLIT2 (slit guidance ligand 2)
- RND3 (Rho family GTPase 3)
- FOXP1 (forkhead box P1)
- SERPINE1 (serpin family E member 1)
- ADAMTS12 (ADAM metallopeptidase with thrombospondin type 1 motif 12)
- PAPPA (pappalysin 1)
- HERC4 (HECT and RLD domain containing E3 ubiquitin protein ligase 4)
- RAI14 (retinoic acid induced 14)
- KLF12 (KLF transcription factor 12)
- LAMC1 (laminin subunit gamma 1)
- TCF12 (transcription factor 12)
- FTL (ferritin light chain)
- SYNE1 (spectrin repeat containing nuclear envelope protein 1)
- ANKRD28 (ankyrin repeat domain 28)
- BTG1 (BTG anti-proliferation factor 1)
- PAG1 (phosphoprotein membrane anchor with glycosphingolipid microdomains 1)
- PDE4B (phosphodiesterase 4B)
- REV3L (REV3 like, DNA directed polymerase zeta catalytic subunit)
- RASAL2 (RAS protein activator like 2)
- ASCC3 (activating signal cointegrator 1 complex subunit 3)
- SEC31A (SEC31 homolog A, COPII component)
- FRMPD4 (FERM and PDZ domain containing 4)
- BPTF (bromodomain PHD finger transcription factor)
- ABLIM3 (actin binding LIM protein family member 3)
- MACF1 (microtubule actin crosslinking factor 1)
- ENO1 (enolase 1)
- JAZF1 (JAZF zinc finger 1)
- PLEKHA5 (pleckstrin homology domain containing A5)
- PDIA3 (protein disulfide isomerase family A member 3)
- RAPGEF2 (Rap guanine nucleotide exchange factor 2)
- ZBTB20 (zinc finger and BTB domain containing 20)
- PRSS23 (serine protease 23)
- ITGA11 (integrin subunit alpha 11)
- UTRN (utrophin)
- SAMD3 (sterile alpha motif domain containing 3)
- NAV1 (neuron navigator 1)
- EGFR (epidermal growth factor receptor)
- LYST (lysosomal trafficking regulator)
- ABL2 (ABL proto-oncogene 2, non-receptor tyrosine kinase)
- MAML2 (mastermind like transcriptional coactivator 2)
- ATM (ATM serine/threonine kinase)
- IGF1R (insulin like growth factor 1 receptor)
- TIMP3 (TIMP metallopeptidase inhibitor 3)
- SEC24D (SEC24 homolog D, COPII component)
- EXOC4 (exocyst complex component 4)
- EHBP1 (EH domain binding protein 1)
